Organism: Homo sapiens
Source: Enrichr library RNAseq Automatic GEO Signatures Human
Set type: genes differentially expressed between conditions of a GEO RNA-seq study

Up-regulated or higher (250):
ABCA10, ABCD2, ABCD3, ABHD13, AC092881.1, AC159540.14, AGL, AK9, AKAP9, AKT3, AMOT, AMY2B, ANKRD12, ANKRD26, ANKRD36B, AP1AR, AP5M1, ARFIP1, ARHGAP12, ARHGAP15, ARL13B, ARL6, ATG4C, ATM, ATP2B1,
ATRX, B3GAT2, B4GALT6, BANK1, BBS10, BBS9, BCKDHB, BLTP1, BP-2189O9.2, BRWD1, BTBD8, CAMK4, CAMSAP2, CASD1, CASP8AP2, CCDC14, CCDC146, CCDC39, CCDC82, CCR3, CD200R1, CDH12P2, CEP290, CEP85L, CFAP44,
CFH, CHD9, CHIC1, CHM, CHML, CHORDC1, CPSF6, CRYBG3, CWC22, CWF19L2, DCUN1D4, DENND1B, DNAJB14, DNAJC24, DPY19L4, DST, DYNC2H1, DYNLT3, DZIP3, EEA1, EHBP1, EIF3E, EIF5A2, ELMOD2, ELOVL4,
EMC2, EML5, ETAA1, ETNK1, EXOC1, EXPH5, EYS, FAM135A, FAM76B, FAR1, FASTKD1, FCER1A, FERRY3, FKTN, FSBP, GABPA, GIMAP8, GLS, GMFB, GNPDA2, GOLGB1, GOLT1B, GPA33, GUF1, HMGN3,
HOOK1, HSPH1, IGIP, IL23R, IL5RA, IMMP1L, INPP4B, INTS6L, ITGA6, KLRB1, KLRC4, KLRF1, KTN1, LACC1, LARP7, LCORL, LIG4, LILRA4, LMBRD2, LPAR6, LRRCC1, LRRN3, MAP3K7, MAP9, MDFIC,
METAP1D, MID2, MSANTD2, MYBL1, NDFIP2, NEDD1, NEK7, NFYB, NIPBL, NOG, NRCAM, NUDT12, ORC4, OSBPL8, OTUD6B, PAQR3, PAX6, PHF20L1, PHIP, PIGK, POLI, POT1, PPIP5K2, PRKACB, PRPF39,
PTAR1, PTER, PTPN4, PTPRK, PURA, RASA1, RASGRF2, RBM41, RETREG1, REV3L, RFX3, RICTOR, RIOX2, RLIG1, RMI1, RNF146, RP11-402J7.2, RP11-704M14.2, RPS27A, SACS, SAMD9, SAMD9L, SATB1, SCML1, SCOC,
SENP7, SEPTIN7, SGO2, SHPRH, SLC4A10, SMC2, SNX16, SPEF2, SREK1, STAG2, STXBP4, SUV39H2, SYCP2, TAS2R30, TAS2R31, TAS2R64P, TBC1D4, TBCEL, TBCK, TC2N, TDRD3, TENM1, TFEC, THEMIS, TLR10,
TMA16, TMEM106B, TMEM14EP, TMEM161B, TMEM168, TMPRSS11CP, TMTC3, TMX3, TPR, TRIP11, TRIQK, TRMT13, TRMT1L, TRPC1, TSGA10, TTC14, UCHL5, UFL1, USO1, USP15, USP53, VAMP4, VPS13A, VPS13C, VPS50,
WASHC4, ZBTB20, ZBTB41, ZC2HC1A, ZDHHC2, ZDHHC21, ZEB1, ZMAT1, ZNF117, ZNF181, ZNF248, ZNF28, ZNF300, ZNF33B, ZNF518A, ZNF600, ZNF605, ZNF678, ZNF680, ZNF711, ZNF721, ZNF780B, ZNF800, ZNF83, ZRANB2

Down-regulated or lower (250):
SPC24, PIM3, RP11-444E17.6, RRP12, PI4K2A, ADM, PPL, OLFML2A, NFKBID, VASN, PRDX3P1, PDE1B, MYBL2, STAG3, ADAMTS2, RNF10, RNF24, H1-12P, SLC11A1, RP11-288H12.3, LILRA5, PLBD1, NPIPB11, TRIM25, CD82,
GALNT14, RP11-216N14.7, DYSF, SPDYE2, ARL8A, RP11-274B21.1, UBE2V2P4, UBN1, RP11-644F5.10, SHANK1, ADCY4, DDIT3, RPS20P31, DENND3, TP53INP2, SLC29A1, CYP1A2, BUD23, MAFF, PABPC1P1, ARGFXP2, CARS1, REM2, GADD45A, IFITM3,
DNMBP, SPIRE2, PFKFB3, TCN2, SPATA31G1, RP3-522J7.5, LILRB3, H2BC21, PRC1, SLC2A3, TCF7L1, DOK3, RP11-629O1.3, KLHDC7B, COL9A2, SLC15A1, EIF5AL1, CD63, LTBR, H4C15, RP11-73M18.2, NOCT, CDT1, MED26, B3GNT4,
C1RL, GRTP1, SLC26A8, CLP1, HRH2, ATP6V0CP1, RP11-574K11.31, ZBP1, RP11-391L3.5, SLC66A1, RPS12P20, NPDC1, NCAPH, CTD-3088G3.8, RPL32P1, VSIG4, SMIM35, DDX27, AC002400.1, FAM157A, BCL6, HLX, NPIPB4, FCAR, SCN3B,
MRO, MYL6B, HEXA, PTPN7, MYO7A, MUC21, VPS37B, ALOX15B, SEMA4A, SLC25A44, CSF3R, GTPBP1, ZFP36, IL4R, ZNF821, ARID3B, RP5-1041C10.3, RP1-224A6.8, UPP1, RILPL2, H2AC13, DNAJB8, RAB20, GADD45B, NFKBIB,
OASL, RP11-468E2.4, PPP1R1A, CEACAM4, CH507-42P11.8, CRISPLD2, SLC6A6, DPF1, CASZ1, EPHB2, CENATAC, STX5, SFXN5, DNAJB6, HMGB3, SRA1, SLC9A8, LRRC4, GRIPAP1, RP11-206L10.2, MAP2, LY6E, CLCN6, S100A9, GAB2,
TOM1, USB1, ALOX5, TSLIG3C, GRB10, RP11-343H5.4, C2, PDLIM7, AC010240.2, CHAF1A, SOCS3, H1-2, IL15RA, NIPAL4, CDKN2D, APOBEC3A, JARID2, UPB1, NCF4, BCL3, DEFA1, CTSD, ODAD4, STIMATE-MUSTN1, RP11-295B17.6,
RP11-211G3.2, RNASE2, MCEMP1, ITPRIP, FLVCR2, QPCT, REC8, ZNF687, MVB12B, BTBD19, CD163, SLC6A17, CEP295NL, TXN, GTF2IP20, TNIP1, GLT1D1, MEF2D, MAP1LC3B2, PGS1, NPIPB5, RP11-101O6.2, CKAP4, GRIN2C, CDA,
H2BC9, HNRNPA3P2, IFI6, LRP5L, SPI1, NAT16, AP5B1, SLC25A21, RP11-102M11.1, CTPS1, EVC2, H2BC15, ZNF394, TCOF1, TBC1D2, JDP2, MAN2A2, DGAT2, SAT2, NRM, M1AP, PGD, RP13-1056D16.2, CA14, JMJD6,
MKNK1, TXNDC11, SCPEP1, H2AC11, HSPA8P3, SAMD4B, CDKN2C, BCL2L2-PABPN1, SUPT6H, BEAN1, TAMALIN, EEF1A1P25, DENND2B, RBP7, MTARC1, SMURF1, RILPL1, ATP6V0E1P1, BAIAP2L1, MTMR3, NPIPB3, RP11-201O14.1, AC013474.4, GLUL, RP11-759F5.1

Gene set: Mononuclear Systemic Lupus Erythematosus GSE162828 1
Study: GSE162828
